Organism: Rattus norvegicus
Source: Enrichr library DrugMatrix
Set type: genes differentially expressed in rat or human cells and tissues after a compound
Resource: https://ntp.niehs.nih.gov/drugmatrix/

Up-regulated or higher (325):
Oxa1l, LOC100910973, Nr0b2, Pdk2, Babam2, Kat2b, Hmgb2, C1qbp, Ndufs7, Stmp1, Ltbp4, Ccdc47, Rpl10, Myl3, Selenop, Pitpnb, Atp5f1a, Adam15, Ldhal1, Nedd4, Atp5mc1, Chrna1, Arrdc2, Schip1, Pfdn1,
C1qb, Trim72, Dnajb6, Klf15, Hspa5, Sertad1, Akr1a1, Sec11a, Zfand6, RT1-Da, Sparcl1, Cxcl9, Trnt1, Pole4, Tle5, Fhl1, Adi1, Cd63, Lmod2, Ifit3, Nisch, C17h6orf62-ps1, Phlda3, Ubqln1, Cox5a,
Tubb4b, Slc6a8, Rbpms, Ckm, P4hb, Itgb1, Dus1l, Ifit2, Atad1, Rps15, Usp28, Sgcb, Cox15, Cpt1a, Sod2, Cggbp1, Cox14, Akr1c14, Cd48, Mtmr6, Kmt5a, Ube2l6, Lrpap1, Atp1b1, Micos10,
Rhoa, Pcbp1, Dusp7, Pgap6, Trir, Sdhd, Gnpat, Rpl39, Uqcc1, Rpl29, Rbm8a, Itga7, Psme2, Pxmp4, Cox8b, Slc38a2, Fitm1, Inha, Adprhl1, Postn, Tcea3, Casq2, Selenow, Rtl8a, Tmem14c,
Msrb1, Ivd, Stat2, Mrpl28, Acads, Acadvl, Pls3, Esd, Rpsa, Tagln2, Actn2, Csrp1, Myadm, Myh9, Septin2, Use1, Pdrg1, Tmem252, Mrps16, Rpl6, Timp4, Phospho1, Dsp, Bzw1, Resf1,
Atp5mc3, Mrps5, Ccng1, Isg20l1, Fkbp1a, Ndufb10, Fhl2, Samd9, Abcf2, Hsbp1, Tmem65, Dhrs7c, Acsl1, Snw1, Snrnp27, Txnip, Dab2ip, C1qc, Tnni3, Laptm4b, Cisd1, Ivns1abp, Rnf10, Mtch2, Trim28,
Cavin3, Ndufb11, Gstp1, Plekhb2, Got2, LOC120101643, Hadh, Ctsd, Tns1, Slc25a20, Rapgef5, Rab11b, Anapc5, Sumo3, Hprt1, Mlip, Suclg1, Gyg1, Ppp2cb, Oas1k, Sorbs2, Sesn1, Rcan2, Pkig, Nrep,
Fth1, Sult1a1, Pdlim5, Ezr, Yaf2, Mrpl53, Clic4, Sec31a, Ube2b, Rad23b, Stat1, Ndufa3, Mrpl30, Tep1, Pgk1, Timm13, Helz2, Mcrip2, Rere, Canx, Pyroxd2, Pfkm, Cycs, Agrn, Tsc22d3,
Sptbn1, Chmp5, Babam1, Bgn, Hhatl, Echs1, Atp5f1c, Col6a3, Cryab, Mrfap1, Copg1, Pde4dip, Rgs5, Klf9, Hopx, Hnrnpa1, Gars1, Tmed10, Rack1, Serf2, Cyp4b1, Dgat2, Higd2a, Tmed2, Rab29,
Stmn1, Ndufa10l1, Psma1, Cidea, Wbp1l, P4ha2, Fgf1, Tnni3k, Cmtr1, Tpm1, Idh3a, Slc2a4, Hbs1l, Napa, Phb2, Tfam, Rnasek, LOC690109, Atp5mc2, Coa5, Tjp1, Ldaf1, RT1-DMb, Cops9, Plekhf1,
Anp32e, Cox6a2, Atp6v1f, Rnps1, Depp1, Hadhb, Ppp1ca, Rpl10a, Per1, Pnpla2, Emc10, Cdip1, Irf9, Tspan3, Glul, Ergic1, Pdk4, Tob2, Adamtsl4, Mrps18b, Cd36, Hao2, Pln, Atp5pb, Ehd2,
Atp5f1d, Gpihbp1, Dst, Arl6ip5, Hspb6, Rab11a, Sts, Nnt, Enc1, Pmpca, Ldha, Atp6ap2, Tmod1, Samm50, Anp32a, Npm1, Hspb7, Ddc, Kansl2, Zfp330, Nap1l4, Slc25a30, Usp2, Armc10, Gdi2,
Decr1, Usp18, Snx33, Cavin1, Lgals3bp, Tgm2, Tprg1l, Cox10, Tpm4, Herpud1, Ece1, Tmem134, Fam174a, Pnrc2, Penk, Dstn, Kgd4, Rnf114, Mrpl43, Rps11, Igfbp6, Pecam1, Clpp, Cstb, Irf7

Down-regulated or lower (274):
Tppp3, Rps6, Cdv3l1, Uqcrc2, Park7, Ndufs2, Akt1, Wdr13, Akr1b1, Obscn, Mtarc2, Marcks, Alpk3, Rrad, Alox15, Ybx1, Bnip3l, Qki, Cdc5l, Psmc4, Fmc1, Gpx3, Smap2, Ndufs6, Pabir1,
Lix1l, Hmga2, Pecr, St3gal6, Dennd2b, Sert1, Ywhah, S100a9, Retreg1, Folr1, Tarbp2, Sdhb, Trap1, Spink8, Vim, Bmpr2, Sparc, Ahdc1, Nme2, Tie1, Ankrd10, Scp2, Rbbp7, Ppa1, Dcxr,
Mrps7, Timm10, Cox7b, Alas2, Mrpl15, Mmp14, Fahd2a, Bckdhb, Tacr1, Csrp3, Fabp4, Trappc2, Kank1, Washc3, Bola3, Kcna2, Pacc1, Phlda1, Btbd1, Irf2bpl, Grpel1, Coq3, Rabl6, Pccb, Prph,
Ppfibp1, Araf, G0s2, Eif3h, Xpo7, Nfib, Ldhb, Acadm, Glod5, Kcnt1, Cxxc5, Ehd4, Palm2akap2, Hnrnpk, Banf1, Vegfb, Hspa8, Hspb3, Hrc, Dyrk2, Gadd45a, Acta1, Fh, Nek7, Arid2,
Ddi2, Afg3l2, Slc25a4, Oxr1, Ibsp, Hk1, Lman1, Atp2b1, Smad5, Psmc1, Hmgn1, Pklr, Hspb8, Nlgn2, Luc7l2, Bola1, Mgat3, Aldh3a2, Sod1, Cog3, Scn7a, Ddx6, Furin, Rps17, Tnfsf12,
Pdlim3, Apoe, Habp4, Eif5b-ps1, Mpp1, Mrpl27, Kiaa1191, Pkdcc, Phpt1, Itgb1bp2, Pdlim1, Idh3g, Actr10, Mdh2, Pdlim4, Tsc22d4, Tbca, Psmb3, Cdc42, Raly, Nexn, Ndufa5, Klf6, Rxrg, Plpp3,
Nsa2, Popdc2, U2surp-ps1, Snrpel1, Uqcc2, Lamtor2, Atp5mf, Cpne3, Cpt1b, Rab5if, Pnrc1, Ndufb5, Faap24, Snn, Dnajc15, Ndufb7, Psmc2, Uqcrh, Pacsin3, Pts, Calm2, Lage3, Med1, Chst10, Hspe1,
Klf4, Ctnnal1, Atp5po, Nedd8, Acot13, Larp4b, Retsat, Eef2, Inhbe, Hrg, Urod, Spop, Ccdc141, Psme1, Tnfrsf12a, Khk, Nptxr, Zeb1, Cox7a2l, Ndufv2, Gda, Golga4, Adora3, Txn1, Dcn,
Chchd3, Igfbp5, Pcsk6, Hip1, Sdcbp, Lmcd1, Col6a1, Tmcc2, Arhgap21, Gclm, Acaa2, Pebp1, Pdcd6, Ppif, Mrpl18, Enpep, Acadl, Tpd52l1, Ccdc28a, Rpl32, Alas1, Ltap1, Psmb7, Dhrs11, Tcf4,
Gfm1, Son, Pdgfa, Klhl41, Tsc22d1, Comt, Ak3, Vps51, Lrpprc, Mef2a, Stt3b, Hand1, Cpd, Man1c1, Xirp1, Wsb2, Srrm2, Ucp2, Tpt1, Mkrn1, Sult1e1, Pgam1, Tmod3, Dmac2, Gbe1,
Selenof, Rsl1d1, Secisbp2l, Bpgm, Pdia3, Wdr83os, Swi5, Mmp2, Zfp36l1, Ldb3, Pgp, Ncoa1, Acta2, Rps20, Kmt2b, Psma4, Ndrg4, Cdk19, Usf2, RGD1565157, Fam162a, Plcg1, Cacna2d1, Mtus1

Gene list: Etoposide-188 mg/kg in Corn Oil-Rat-Heart-1d
